Organism: Homo sapiens
Source: Harmonizome dataset NIBR DRUG-seq U2OS MoA Box Gene Expression Profiles
Set type: drug perturbation
Association: gene-drug perturbation associations by differential expression of gene following drug perturbation
Measurement: gene expression by RNA-seq

Increased expression (5):
- RPL31 (ribosomal protein L31)
- RPS13 (ribosomal protein S13)
- RPS29 (ribosomal protein S29)
- COX6C (cytochrome c oxidase subunit 6C)
- RPL35 (ribosomal protein L35)

Decreased expression (1):
- DTNB (dystrobrevin beta)

Gene set: AC-91-TS36_1uM
Dose=1uM (Novartis)
